Organism: Homo sapiens
Source: Harmonizome dataset LINCS L1000 CMAP CRISPR Knockout Consensus Signatures
Set type: gene perturbation
Association: gene-gene associations by differential expression of gene A following perturbation of gene B
Measurement: gene expression by L1000 assay

Increased expression (250):
LGALS3BP, SNAP25, SFRP4, IFI27, TCN1, TSPAN8, SRPX, APOD, GNAS, THBS2, THBS1, SFRP1, MARCKSL1, IFI44L, OLFM4, GAS1, JCHAIN, YTHDF1, PLAT, GATA6, C2CD5, CASP10, RGS4, MX2, TSPAN13,
MSLN, DPYSL3, DPYD, CXCL12, LAMP5, MATN2, CEACAM5, GPX2, ASRGL1, COPS7A, MX1, IFI44, SYT1, NEFH, SVIL, C7, FUT8, LSM5, NTS, IFIT1, PNMA2, E2F2, DCN, TRIM22, IGF1,
ESR1, ACTA2, SEMA3C, IFI16, GMDS, TGM2, LIPG, AMIGO2, CFB, TFF1, LAMB1, CHGB, OAS2, MUC5AC, MYRF, PDLIM1, AGTR1, HTR2B, LY6E, CFI, LAPTM4B, ST6GAL1, ADH1B, PCMTD2, LRRC17,
MYH11, BAMBI, RPS27L, MEN1, FBP1, NHS, HERC5, LUM, SORD, NR2F1, XAF1, ENO2, SMC1A, CES1, INSM1, MLPH, CADM1, CCNG1, SUPV3L1, STMN2, SPRED2, PRKCA, ERH, INA, OAS3,
NT5E, IFIT3, TMSB15A, RPL36, PIP5K1B, CYBA, IFI35, LGALS4, RSAD2, DEPTOR, NFASC, SLPI, IFITM1, SERPINA5, AKAP7, ECM1, OAS1, SLC6A15, PRKAR2B, RNASET2, ACAT1, ADO, CIAPIN1, TRIB2, IKZF1,
TM4SF4, CCR2, ADH1C, SQOR, NPY1R, MYH10, NPY, PLLP, NLGN4X, ALDH1A3, COL14A1, PROM1, IL33, IFIT5, PNMA8A, CIRBP, G3BP1, SEZ6L2, SMYD3, CST3, RNF144A, IGFBP2, GPNMB, JUND, BEX1,
SPEN, L1CAM, MEIS2, ZCCHC24, ATP7B, XIC, RRS1, IGFBP6, BNIP3L, FRMD4B, BCHE, SGCG, PKM, ALOX15B, SERPINF1, MMD, LPGAT1, REG3A, RARRES1, GREB1, MUC16, RESF1, LRIF1, CALB1, IL2RG,
C3, SINHCAF, CPS1, LYZ, MMP1, ZW10, ENPP1, CANT1, BMERB1, MBL2, LGR5, SS18L1, PCSK1, FLRT3, OGN, ASPN, DAPK1, BTG2, HOXA10, AP3S1, PLAU, DCBLD2, SLC44A4, DPY19L1, AQP1,
MIA, AGR2, DYRK4, GRIA2, CD1D, TM9SF3, H3-3B, ABCA8, PCSK2, TM7SF2, VOPP1, ANPEP, NEK9, FOXA1, FASN, ARID4A, MDK, RCAN1, LPAR6, GLO1, ALDH3B1, PCCB, COL10A1, PIN1, GSPT2,
MCUB, CRYM, COXFA4, OSBPL9, DYRK3, HEXB, CLINT1, MGAT2, CEP15, DMBT1, DKK3, DIRAS3, SUCLG2, FCGR2B, IRF7, CYP4F3, MMP11, SCGB2A1, TESC, EFR3A, GABRP, PUS3, C1RL, DPYSL2, TCEAL2

Decreased expression (248):
POSTN, TRIB3, RGCC, CRYAB, KLF6, S100P, CLU, HSPB8, ENOPH1, CA2, CAV2, EZR, SLC38A1, PLPP3, CHI3L1, MAP7, DOCK9, PPFIBP2, WSB1, ZMIZ1, RPS4Y1, S100A7, SDC2, S100A9, ACKR3,
CA12, APOBEC3B, COXFA4L2, BAG3, MGLL, EMP1, ZNF395, ADM, RGS1, VAMP8, CPE, GPX3, H1-2, COL1A2, ACTC1, DSP, LIMCH1, LTF, GJA1, TTN, DHDDS, ACTA1, TCTA, TPST2, BMP2,
MYO6, CITED2, CYP4B1, TSPAN12, NPTX2, LRRC1, S100A2, CLCA4, CDC42, BIRC3, ZNF91, ELANE, CD40, HOPX, SPINK5, GABRE, KRT16, KAZN, FAM13A, FTH1, STC2, PPP1R3C, ACSL1, ZHX2, KRT13,
JMJD6, CHI3L2, DSC2, PPL, KANK1, CST6, ATF3, TP53BP2, E2F8, SNX7, MPO, GLTP, PHACTR2, AKAP9, ZMYM2, THAP9-AS1, HTATIP2, BHMT2, PFKP, CA4, CHST2, RELB, ESM1, KRT17, GDE1,
SGK1, RHCG, ANXA3, EXPH5, EFNB2, CD320, CSRP3, NEAT1, TRAF3IP2, ZNF331, SLC2A5, LYPD3, P3H2, CHPT1, TPSAB1, ZFP36, CAV1, KLF9, FNBP1, TPD52L1, CALML5, CXADR, COX7A1, KLF4, DUSP1,
IL1R2, TMEM45A, INHBB, CD52, ETS1, ABCC4, DLG1, IL11RA, KRT6B, PDZD2, MRPS2, ABLIM1, HILPDA, CPA3, SPRR2B, FHL1, SLC1A3, APOBEC3A, DNAJA3, PNN, COL4A3, EMX2, CLIC3, ZBTB35, FBN2,
EMID1, DYNLL1, AMOTL2, CLDN10, TCEAL9, TMEM47, PER1, HIRA, HSPB1, EIF1AY, CD34, MSH2, APOLD1, TMPRSS11E, CRNN, PMAIP1, ADGRL3, PLIN2, TRAPPC3, SOD2, KLK7, BTG3, KDELR3, CKS1B, H2AC8,
CP, ALOX5AP, TSC22D1, MSMO1, ANGPTL4, MAP3K7CL, GRAMD2B, UFD1, YBX3, FAM110B, COL3A1, NINJ1, CRCT1, CNN3, PTER, ITPKB, LYPLA1, TMEM100, UXT, SAP30, ARNT2, CD69, CKS2, ENTPD1, YAP1,
RCHY1, H2BC5, HPGDS, TWIST1, LY6D, SLC26A3, EMP2, GNAI1, NCK1, PLOD2, TCF7L2, ANKRD27, CD83, H2BC9, BBOX1, SPRR1A, GPC4, CDC45, SEPTIN11, ADGRF5, EFNA1, INSIG2, RNF6, COBLL1, OSER1,
MAGEA3, GMFG, CBX1, ADIRF, MGRN1, EGR1, IVL, KRT6A, MPHOSPH8, SERPINB8, EGLN3, MOB4, ZNF281, CHN1, RTN4, COL2A1, MS4A12, SDC4, S100A8, P4HTM, IFT57, STK39, YME1L1

Gene set: GNAI2
guanine nucleotide binding protein (G protein), alpha inhibiting activity polypeptide 2. The protein encoded by this gene is an alpha subunit of guanine nucleotide binding proteins (G proteins). The encoded protein contains the guanine nucleotide binding site and is involved in the hormonal regulation of adenylate cyclase. Several transcript variants encoding different isoforms have been found for this gene. [provided by RefSeq, Sep 2013] (NCBI Entrez Gene Database, 2771)
Link: https://ncbi.nlm.nih.gov/gene/2771
